# BRD-A24396574_celastrol_HS578T_3_h_3.33_um

Organism: Homo sapiens
Source: Harmonizome dataset LINCS L1000 CMAP Signatures of Differentially Expressed Genes for Small Molecules
Set type: small molecule perturbation
Association: gene-small molecule associations by differential expression of gene following small molecule perturbation
Measurement: gene expression by L1000 assay

Increased expression (85):
1060P11.3, ADA2, ARG1, ATF3, BAG3, BPI, C5AR1, CACYBP, CD300A, CD55, CDKN1A, CEBPD, CHAC1, CHIC2, CHORDC1, COBL, CTH, DAPK1, DDIT3, DDIT4, DEFB1, DKK1, DNAJA1, DNAJB1, DNAJB2,
DNAJB4, DNTT, DUSP6, EGR1, EGR3, EIF1AY, FCER1G, FCGR3B, FCN1, FOSB, GADD45B, GDF15, HES1, HMOX1, HOMER1, HOXC6, HSPA1A, HSPA4L, HSPA6, HSPD1, HSPE1, HSPH1, IER5, IGHM, IGKV1-5,
IGL, IGLV2-23, IL6, ITGAM, JMJD6, JUNB, KCTD12, KDM6B, KLF4, KRT81, LYPD1, MMP7, MPO, MYC, NR4A1, NR4A2, NR4A3, PELI1, PHLDA1, PLAC8, PMAIP1, PPP1R15A, RGS2, SLC2A3, SLC30A1,
SPR, TCF7L2, THBS1, TLR4, TNFSF10, TSPAN8, ZC3HAV1, ZFP36, ZNF331, ZNF586

Decreased expression (34):
APOD AREG ARPP19 ASPH CA12 CADM1 CCL19 CCNE2 CD59 CHI3L1 CPE CXCL10 CXCL9 DEPTOR DPT GOLGA8A GOLGA8B GPNMB HOPX HPGD ITGAV KCNMA1 LAMA3 LRIG1 MAP7
MEIS1 MMP9 NFKBIA PRPF4 SELENOP TARDBP TFAP2B TNC WT1
